Organism: Homo sapiens
Source: CM4AI KOLF21J CRISPRi Gene Perturbation Atlas, Harmonizome

Up-regulated genes (337):
DOCK10, EPHA3, PEX5, LCN10, FAM110A, FGD2, CFAP69, PHLDB3, RNF207, OR2H2, DDX3X, TMPRSS11A, ARL9, CIMAP3, IGFBP7, HACD4, GPR183, CD83, NCDN, OPN1SW, SERTAD3, E2F1, MTHFD1L, CRACR2A, HMGA1,
GPR146, TCL1B, TMEM74, ERAS, NRP1, CEP19, ALOX15B, CLDN1, RP2, ZNF304, EFNA3, TGFA, CYP7B1, CLDN15, TMED9, ODAD1, F11, RGPD5, MGST3, ADRA2C, BATF3, FOXC1, CHRM3, APPL2, SLC25A41,
RASL12, DCAF12L1, ROBO3, EID3, KNG1, RFESD, DYDC1, GRAP2, ZFP69, LRRC27, GPR33, ARHGEF25, LDHAL6A, GAREM1, GPR87, PSPH, MYMK, FAM3B, SPDYE6, SKAP1, RAB3A, CNN2, POLM, FOSL1, TRAM1L1,
VEGFC, SULT1C2, SERTAD1, HAPLN2, PIP5KL1, ZNF707, MYLK3, C2orf72, DEUP1, DPM3, LRRC51, PDE3A, SYNJ2BP, ANKRD65, HCRT, METTL1, GHR, TIPE1, PLAC8L1, TK1, RIN3, PRR19, MECOM, PLA2G10, RUMY1,
JHY, HMGB1, PGLYRP2, DNAJC12, FMO1, SP110, VWA5B1, ASTE1, DYNLT2, PRAM1, MINAR1, SFRP5, UBAP2, PABPC1L2B, PRORP, NAV1, TMC7, PLCD4, PDZK1, DAGLA, PFKFB2, POLQ, PPP1R42, ZNF536, VSTM4,
MED10, HRH3, CYBC1, TMEM121B, UPK1A, IQSEC1, CA4, SERF1A, DPF2, ANAPC11, PSMA3, RHBDL1, NHSL2, SUN2, ZCRB1, SIRT2, MRO, SLC25A11, FAT2, DDN, LAMB2, CDH6, RHBDL2, SH2D3A, ZNF671,
SAXO4, DDB2, AUNIP, C4orf51, WDR90, TRIM68, TIMM13, UBTF, MISFA, RBM15B, CD300A, NUDT4B, SUMO4, MAPK8IP1, RPS10, CASP10, MXD3, RPS20, SLCO2A1, LCTL, ZDHHC23, HCST, ZNF296, ETFRF1, NFKBIL1,
ARHGEF33, TFF3, ADAMTSL1, PSMB2, WDR72, CDC50B, TLL1, NECTIN3, TENT5C, ABCA12, OPTC, UPK3BL2, PXDNL, RAB40AL, JUND, ZNF311, GABRQ, ADAMTS9, SYNGR4, TCEANC2, COX5B, AHNAK, LARP7, BBS5, QRICH2,
LXN, C16orf78, TIFA, RPA4, IL17RC, UBXN6, GALR1, MPL, GDA, NMUR1, PNMA8B, MTM1, ZNF234, SLC25A48, DGKQ, CHST2, TSPOAP1, LPIN3, SLC43A2, STAB2, GLDN, MATN4, SEC11C, SLC4A4, HCK,
PEX19, SOCS3, ATP2B2, IPO13, C1orf87, ATG12, HINT1, SLC25A51, KLHDC7A, IL37, SYNM, MYO1D, HRC, YAF2, SPDYE21, GADL1, CCDC33, CD52, MUSK, GOLGA8H, TLE2, KLHL41, GABRR1, CACNB1, PSMB9,
SH3BGRL, OR2A5, CHST5, TRMT2A, RAN, ZKSCAN2, GHRHR, AVPI1, TNFAIP2, WAS, CHD5, THNSL2, SPMIP6, LLGL1, CHMP1A, MARCHF9, LPAR6, SH3RF3, GLP1R, LRRC55, PCDHB3, PADI4, FHOD3, PSMA7, EXTL3,
TCF24, TCL1A, PFKFB1, HTR3E, THSD1, TRIM59, PSMB4, AGBL5, REC8, IQCJ, GPRASP1, GGN, KLK8, KAT2A, ST8SIA3, PDPN, BTN3A1, KCNAB1, ANGPTL6, CFDP1, DENND2C, SCNN1D, KIAA0513, AMACR, ABCD4,
SMPD4, ROMO1, TTC9B, PPP1R3E, PTPN22, PTGER1, COX6B2, DERL3, HGF, FIZ1, SLC26A6, TANGO2, DNAH12, TLE1, KCTD21, IL1R1, ADCYAP1R1, GMIP, RET, COL10A1, ABCD1, SEPTIN5, FOXB1, APOBEC3H, RNFT1,
NPIPA6, SLC5A11, FBXO4, PCDHB16, CCNH, SOX15, VEGFD, KCNB1, TUBGCP6, TMEM26, TUT7, MT2A

Silenced gene: RPL27
